# mimosine-5302

Organism: Homo sapiens
Source: Harmonizome dataset CMAP Signatures of Differentially Expressed Genes for Small Molecules
Set type: small molecule perturbation
Association: gene-small molecule associations by differential expression of gene following small molecule perturbation
Measurement: gene expression by microarray

Increased expression (98):
ABCA2 ABI2 AGPAT2 AK2 ARNT ASPHD1 ATG2A BAIAP2 BCKDHB BCL2L1 BTBD2 CD24 CEP68 CLEC11A COPA DNMT3A DTX2P1-UPK3BP1-PMS2P11 EFHD2 ERMAP ESRRA FH FKBP10 FKBP5 FKBP8 FLJ11292
FN1 HPS1 IL6R IPO9 ITPR1 ITSN1 JUND KCTD20 KDM8 KRIT1 LAMP1 LMF2 LSM14B LSM4 MAP3K2 MAX MINDY3 MTA1 N4BP1 NEDD4L NFX1 NR2F6 PACS1 PARG PARP4
PATZ1 PDE12 PDGFA PDLIM7 PDS5A PICALM PIP5K1C PKD1 PRKACA PRPF31 PTMS PVR RASSF1 RNGTT RRP12 RXRA S100A11 S100A4 SEC22A SGPL1 SLC37A4 SLC7A1 SNW1 SNX1 STAG3L1
SUGP1 TCF7 TEAD3 TMPO TNFAIP1 TOP3A TRIM44 TSC22D2 TUBA3D UTP14A VWA5A XYLT2 YWHAE ZCCHC14 ZFP36L2 ZNF318 ZNF37BP ZNF407 ZNF442 ZNF76 ZNF783 ZW10 ZYX

Decreased expression (95):
ABHD4, ACIN1, ADRA2C, AEN, ALKBH4, ANKFY1, ANKZF1, ATG16L1, BAHD1, BBC3, BCL11B, BPHL, BRPF1, CDK3, CHST7, CIAO3, CNGB3, CNN2, CTC1, DNAJB2, DZANK1, EEF1AKMT3, EFHD1, FAM114A2, FAM53B,
FANCC, FBRS, FBXW7, FGD6, FOXC1, GLI3, GRAMD4, GUSBP3, H1-3, H2AC18, IDI2-AS1, IER3IP1, IFI6, IFT56, ITGA5, KCNN4, KDM5C, KIF13B, KLF7, KREMEN2, KRT13, LAMA3, LINC00115, LMNB1, LOC390998,
LY6G5C, MEIS1, MRPL44, MUL1, MYL12A, NAA38, NDRG1, OPHN1, PADI2, PIGZ, PLEKHB1, PMCH, PPT2, PRICKLE3, PRPH, PRR14L, PSME3IP1, RHPN1-AS1, RIGI, RNASEL, ROBO1, SCMH1, SFT2D2, SHARPIN, SLC12A9,
SLC20A2, SLC25A22, SLC38A12, SLC6A14, SNX16, TMC5, TMEM131L, TNFSF13, TRAF2, TSPYL2, TUBG2, UNC119, USP6, ZNF205, ZNF212, ZNF219, ZNF639, ZNF7, ZNF778, ZXDC
